Organism: Homo sapiens
Source: Harmonizome dataset NIBR DRUG-seq U2OS MoA Box Gene Expression Profiles
Set type: drug perturbation
Association: gene-drug perturbation associations by differential expression of gene following drug perturbation
Measurement: gene expression by RNA-seq

Increased expression (64):
- HSP90AB1 (heat shock protein 90 alpha family class B member 1)
- COPZ1 (coat protein complex I subunit zeta 1)
- UBC (ubiquitin C)
- RPS10-NUDT3 (RPS10-NUDT3 readthrough)
- UBE2C (ubiquitin conjugating enzyme E2 C)
- CSNK2B (casein kinase 2 beta)
- RPL31 (ribosomal protein L31)
- DTYMK (deoxythymidylate kinase)
- PSMB6 (proteasome 20S subunit beta 6)
- VAPA (VAMP associated protein A)
- PFN1 (profilin 1)
- NOP10 (NOP10 ribonucleoprotein)
- SNRPB (small nuclear ribonucleoprotein polypeptides B and B1)
- ARHGEF39 (Rho guanine nucleotide exchange factor 39)
- RHOG (ras homolog family member G)
- TMEM147 (transmembrane protein 147)
- HMGA1 (high mobility group AT-hook 1)
- PSMB3 (proteasome 20S subunit beta 3)
- CCNI (cyclin I)
- EIF5AL1 (eukaryotic translation initiation factor 5A like 1)
- TUBB (tubulin beta class I)
- FTL (ferritin light chain)
- RPL37A (ribosomal protein L37a)
- GSTP1 (glutathione S-transferase pi 1)
- SSR4 (signal sequence receptor subunit 4)
- GAPDH (glyceraldehyde-3-phosphate dehydrogenase)
- BUD31 (BUD31 spliceosome associated protein)
- AHCYL1 (adenosylhomocysteinase like 1)
- NXT1 (nuclear transport factor 2 like export factor 1)
- MORF4L2 (mortality factor 4 like 2)
- MLF2 (myeloid leukemia factor 2)
- SLC1A5 (solute carrier family 1 member 5)
- RPS15 (ribosomal protein S15)
- NOC4L (nucleolar complex associated 4 homolog)
- PRR11 (proline rich 11)
- PES1 (pescadillo ribosomal biogenesis factor 1)
- NDUFB10 (NADH:ubiquinone oxidoreductase subunit B10)
- PARL (presenilin associated rhomboid like)
- RFT1 (RFT1 glycolipid translocator homolog)
- GRINA (glutamate ionotropic receptor NMDA type subunit associated protein 1)
- POLR2M (RNA polymerase II subunit M)
- ATOX1 (antioxidant 1 copper chaperone)
- DESI2 (desumoylating isopeptidase 2)
- IMPDH2 (inosine monophosphate dehydrogenase 2)
- CDC20 (cell division cycle 20)
- MRPS34 (mitochondrial ribosomal protein S34)
- MYL12B (myosin light chain 12B)
- BCAR1 (BCAR1 scaffold protein, Cas family member)
- DNAJC8 (DnaJ heat shock protein family (Hsp40) member C8)
- PEF1 (penta-EF-hand domain containing 1)
- TBC1D1 (TBC1 domain family member 1)
- ZDHHC8 (zDHHC palmitoyltransferase 8)
- CRTAP (cartilage associated protein)
- PYCR1 (pyrroline-5-carboxylate reductase 1)
- TAGLN (transgelin)
- S100A2 (S100 calcium binding protein A2)
- BLVRB (biliverdin reductase B)
- ZMPSTE24 (zinc metallopeptidase STE24)
- EMP3 (epithelial membrane protein 3 (MAM blood group))
- SRRT (serrate, RNA effector molecule)
- CD81 (CD81 molecule)
- UBXN2A (UBX domain protein 2A)
- BAX (BCL2 associated X, apoptosis regulator)
- TRAF7 (TNF receptor associated factor 7)

Decreased expression (52):
RPL34 DHRS2 RPS17 RPL6 SERF2 EIF1 ATP6AP1 PKM PSMD9 TARDBP KIF3B FKBP3 TOMM20 TMEM106C WDR73 TUBB6 COX7A2 RPL3 RNF138 EEF1D ACSL3 RPL12 AKR7A2 STRADA RRM2
SRSF9 CCDC142 CRIP2 TFRC ALAS1 SIVA1 RPS12 STMN1 PURB NBEAL1 RPS4X LAMTOR5 RPL9 SNX18 RPS20 NPC2 RBP1 SPG21 RPS26 NDUFB2 MIMS2 USP32 PCMT1 SUMO2 RPL23A
NME1-NME2 MRNIP

Set: CA-68-TC79_10uM
Dose=10uM, Quinidine, P-Glycoprotein (MDR-1) Inhibitors;Sodium channel inhibitor targeting CYP2D6, CYP3A4, ABCB1, SCN1A, SCN2A (Novartis, 441074)
Link: https://pubchem.ncbi.nlm.nih.gov/compound/441074
